GSE153222 FatDiet 16Wks Mm Islet
Homo sapiens, Enrichr library Diabetes Perturbations GEO 2022

Study: GSE153222
Set type: genes differentially expressed in disease samples or models against controls
Resource: https://appyters.maayanlab.cloud/#/Gene_Expression_T2D_Signatures

Up-regulated or higher (194):
DSCAML1, TTC6, STAC2, B3GNT5, TSGA10IP, PENK, C7, PDZRN4, PDIA2, BCHE, NEK2, PEG10, ISM2, FAIM2, CBLN2, NRSN2, NWD2, ASTN2, SLC19A3, RAB27B, TRPC5, DHH, MMP3, GAL, PHOX2B,
ZG16, HTR3A, MYO3A, SOSTDC1, CRISPLD2, POU6F2, CHRNA3, PPP1R1B, NSG2, RSPO2, CHST8, DNAH11, EPB41L4A, MCOLN3, TSPAN11, RELN, CYP1A1, GRP, PRPH, DLK1, ACKR1, FMO3, PAX5, C1QL1, TOP2A,
FAM131B, SERTM1, HPCA, PHOX2A, ATP2B3, KCNA1, MACC1, COLQ, LMAN1L, CKAP2L, HHIP, REG3G, KIF18B, KCNJ12, PRR16, MUC1, SLC10A4, SOX2, ZYG11A, SLC18A3, CLIC6, GP2, ASPHD2, NDST4, PTN,
FSD1, ONECUT1, HHATL, CRHR1, CPLX3, ST8SIA2, COCH, TNFSF8, PAH, GCOM1, CRB2, TROAP, EEF1A2, MALRD1, FRMPD3, SERPINA6, PBK, CADM2, BUB1, NPY, CCNB2, LIPH, WNT11, PDGFRA, RTP1,
POF1B, HSD17B3, ANKRD34C, AVPR1B, CHL1, TRIM55, HMGCS2, PRRT4, MIOX, GNG13, DMBT1, PPP1R17, ARX, CDC25C, TNFRSF19, ANXA13, VWDE, SCN5A, SOST, CCKAR, GALNT13, CACNG5, PTGFR, SLC26A7, VIP,
LIPK, ADCYAP1, SAPCD2, RAB3C, OPRL1, GPRIN2, PRTG, FERMT1, PGC, IGF2BP2, CENPE, ARHGAP28, SELP, SERPINI2, CDC20, GABRP, HS3ST5, SLIT1, IP6K3, STXBP5L, TOX2, ANKRD2, FAT2, NR0B2, TAC1,
PDK4, ERBB4, CHRNA4, KLHL14, MELK, OMG, PDE6C, HKDC1, SLC5A7, AMY2B, NEFL, C1QL2, RIMKLB, SSTR2, ADGRF4, CENPF, DPYSL5, PCDH9, MAB21L2, CCDC13, SYNDIG1, LINGO3, MEGF10, SPTSSB, CDH6,
SSTR1, ART1, REG3A, HABP2, SCARA3, KCND3, PNLIPRP2, ADAMTS18, GPR88, HMCN2, GFRA3, SLC34A2, TFF2, CYTL1, KCND2, MCTP2, MSLN, PLA2G1B, WNT6

Down-regulated or lower (156):
VSTM2A, GLYATL3, TM4SF19, STRA8, GZMK, SLC1A1, CD244, GAS2L2, MLF1, B3GNT4, S100A8, ATF3, LRRC34, CLCA2, TMEM212, MBD3L2, FHL3, ABO, SERPINA7, PRSS16, HAPLN2, ATP13A5, GALNT5, CRHBP, ART5,
LAMA5, COL19A1, RASL10B, CD5L, INHBA, NOS2, GABRA4, MAGEB3, KCNA7, CCL11, SLC22A2, IL5, FGF17, GSTO2, ALAS2, GPNMB, BRICD5, PRSS1, CASQ1, GYPA, SAMSN1, TLR5, SLC22A13, C1QL3, FAM186A,
BARX2, VPREB1, DAPL1, GUCY2C, ZFP57, SLC37A2, CRISP2, GYS2, VIPR2, NLRP3, RBMXL2, PRSS23, TNN, CXCR4, MORC1, KLHL1, APLNR, PPP1R27, IGFLR1, SCG2, EPOR, AASS, MKX, ALDH1A3, KLHL29,
NNMT, LIN7A, HSPA1B, TNFRSF11B, YIPF7, IQSEC3, CCL3, MC5R, VASH2, FBXL7, SLC2A6, FGF4, CCDC33, PTH2R, HOXA1, CNGB3, CACNG3, IRX5, JAKMIP2, S100A9, C1QTNF1, PABPN1L, PPP1R14D, TAGLN3, RAPGEF5,
MSANTD1, KCNS3, IL1B, BCAT1, CD300LB, PDE6B, PPM1J, P3H2, LRRC14B, FAM187A, MSMP, HSPA1A, VSIG8, CCDC85A, SEMA5B, CPNE4, PKNOX2, CCK, LMO1, LGALS3, RASD2, LECT2, TSPAN1, BRINP2, PRND,
SNCA, AKAP3, SMOC1, GPR135, HESX1, DYNC1I1, METRNL, CLHC1, MYH15, TCF15, ARL11, ANKRD34B, S1PR5, BST1, STK33, SLC5A5, FOXD2, DCAF12L2, MBL2, CLEC12B, SLC13A3, OSM, CDKN2A, GDPD2, RGS1,
KRT86, SYCE1L, TGM6, KCNK10, SLC35F4, ARMC3
